# CRCGN015_HEPG2_48H:K23

Organism: Homo sapiens
Source: Harmonizome dataset Carcinogenome Chemical Perturbation Carcinogenicity Signatures
Set type: small molecule perturbation
Association: gene-small molecule perturbation associations by differential expression of gene following small molecule perturbation
Measurement: gene expression by L1000 assay

tris(2-chloroethyl) phosphate 33.43 um perturbation at 48 h in HEPG2 (Carcinogenome)

Increased expression (10):
RFC2 IL4R ICAM3 DNMT3A POLG2 RCC1L HPS5 IKZF1 ABHD11 ZNF638

Decreased expression (12):
- DHRS7 (dehydrogenase/reductase 7)
- ENOPH1 (enolase-phosphatase 1)
- TM9SF3 (transmembrane 9 superfamily member 3)
- PECR (peroxisomal trans-2-enoyl-CoA reductase)
- CYCS (cytochrome c, somatic)
- MCUR1 (mitochondrial calcium uniporter regulator 1)
- CIAPIN1 (cytokine induced apoptosis inhibitor 1)
- SLC36A1 (solute carrier family 36 member 1)
- COX6A1 (cytochrome c oxidase subunit 6A1)
- PSMD10 (proteasome 26S subunit, non-ATPase 10)
- DYNLRB1 (dynein light chain roadblock-type 1)
- RNF4 (ring finger protein 4)
